Organism: Homo sapiens
Source: DSigDB
Evidence: expression signature from Connectivity Map microarrays

Up in HL60 cells (2):
B9D2, RXRA

Compound: guaifenesin
